# CPC006 HCC15 6H-imd 0354-10.0

Organism: Homo sapiens
Source: Enrichr library LINCS L1000 Chem Pert
Set type: genes differentially expressed after treatment with a drug or compound
Resource: https://clue.io/

Up-regulated or higher (155):
ARHGAP28, PATJ, ARID5B, VEGFA, PLXNB1, LAMA2, NPR2, RIMS2, PODXL, SNAPC3, FAIM, DDX10, SLC3A2, PAX4, PRX, CEP72, UBQLN2, SPINK2, ATXN10, NUDT21, CHD8, NOTCH1, UBE2C, BMP10, EN2,
ZWINT, BHLHE40, SOD2, PLCE1, LSM14A, IL12A, MNAT1, ATXN2L, PPIL2, HTR5A, H4C4, CALU, SOX11, DDX31, ALDH7A1, POLR3F, TAPBPL, ABCA6, RAD50, GYS1, GPR135, CYP51A1, JPT2, BCL6, C5,
SPICE1, ABCD3, AK2, PAX8, ADRA2B, TRIM13, PHKB, ABCA5, SLC22A1, SLC29A1, ATP5F1D, ADAMTS7, SRC, ENTREP3, SPPL2B, NPTN, PODNL1, SRPK3, DAP, SLC14A2, DMWD, ALG12, ITGA4, SLC30A10, FBXL12,
KIF2C, TM4SF1, PSG3, HFE, SYK, CXCR3, HUS1, RFX1, RPA1, AIPL1, PLXNA1, APOE, PLXDC1, IGHM, PPP2R5D, RNASEH2A, IFT81, CDK10, PPP1CA, NPEPL1, CCND2, DBI, CA3, EPOR, CARMIL1,
PNP, NABP1, RREB1, TAF1A, SSTR3, IKBKB, CAPN10, ITGA7, DLEC1, GOLGA2, IL22RA1, URI1, ADGRG1, REX1BD, NQO2, FERMT2, PLSCR2, SERPINB13, YME1L1, SRGN, TFAP2A, IKBKE, LAP3, SMNDC1, RPL31,
DPF2, CD80, RPL18, PPP1R14B, SLC38A6, XBP1, ALG8, CCHCR1, CLDN15, ATP11A, FBLN2, TCP10L3, NPTX1, PTMA, ADH5, CPD, AQP1, SIKE1, CEP76, SQLE, GUF1, SIGLEC8, GRM5, REEP4, ABHD6,
GRIK1, FOSL2, SMYD3, RFPL2, ARIH1

Down-regulated or lower (58):
- RFC2 (replication factor C subunit 2)
- ADGRB1 (adhesion G protein-coupled receptor B1)
- DNAJA3 (DnaJ heat shock protein family (Hsp40) member A3)
- COL8A1 (collagen type VIII alpha 1 chain)
- ZSCAN12 (zinc finger and SCAN domain containing 12)
- TPM1 (tropomyosin 1)
- CETN3 (centrin 3)
- ADCY2 (adenylate cyclase 2)
- MELK (maternal embryonic leucine zipper kinase)
- SOX4 (SRY-box transcription factor 4)
- HSD17B12 (hydroxysteroid 17-beta dehydrogenase 12)
- CPNE6 (copine 6)
- GATA3 (GATA binding protein 3)
- CENPC (centromere protein C)
- ATXN7L1 (ataxin 7 like 1)
- TMEM267 (transmembrane protein 267)
- DUSP1 (dual specificity phosphatase 1)
- COPB2 (coat protein complex I subunit beta 2)
- EGFR (epidermal growth factor receptor)
- APC2 (APC regulator of Wnt signaling pathway 2)
- L1CAM (L1 cell adhesion molecule)
- AKAP13 (A-kinase anchoring protein 13)
- HFE (homeostatic iron regulator)
- HCG4B (HLA complex group 4B)
- ZSCAN16 (zinc finger and SCAN domain containing 16)
- CASKIN2 (CASK interacting protein 2)
- RNF128 (ring finger protein 128)
- ZNF91 (zinc finger protein 91)
- ARHGAP25 (Rho GTPase activating protein 25)
- ZZEF1 (zinc finger ZZ-type and EF-hand domain containing 1)
- ANKRD12 (ankyrin repeat domain 12)
- HEATR1 (HEAT repeat containing 1)
- ZNF83 (zinc finger protein 83)
- DHRS2 (dehydrogenase/reductase 2)
- ADCK2 (aarF domain containing kinase 2)
- FAM120A (family with sequence similarity 120 member A)
- ATP6V0E1 (ATPase H+ transporting V0 subunit e1)
- ACO2 (aconitase 2)
- ZYX (zyxin)
- PKIG (cAMP-dependent protein kinase inhibitor gamma)
- ZNF821 (zinc finger protein 821)
- COG7 (component of oligomeric golgi complex 7)
- CCDC81 (coiled-coil domain containing 81)
- BRCA2 (BRCA2 DNA repair associated)
- ANAPC5 (anaphase promoting complex subunit 5)
- EP300 (EP300 lysine acetyltransferase)
- GP2 (glycoprotein 2)
- BAHD1 (bromo adjacent homology domain containing 1)
- C6orf62 (chromosome 6 open reading frame 62)
- PRDX6 (peroxiredoxin 6)
- CLN3 (CLN3 lysosomal/endosomal transmembrane protein, battenin)
- HSPH1 (heat shock protein family H (Hsp110) member 1)
- EML3 (EMAP like 3)
- B3GALT1 (beta-1,3-galactosyltransferase 1)
- CRB1 (crumbs cell polarity complex component 1)
- CD8A (CD8 subunit alpha)
- CD81 (CD81 molecule)
- CD24 (CD24 molecule)
